Organism: Homo sapiens
Source: Enrichr library RummaGEO DrugPerturbations 2025
Set type: genes differentially expressed after treatment with a drug or compound
Resource: https://rummageo.com/

Up-regulated or higher (962):
YES1, ZNF761, PRPF18, BIRC3, RETREG3, PPP1R37, DUSP5, MPZL1, SNAI3, INIP, CCNG2, TM2D2, GAA, SMIM10L2B, LGR4, UBTD1, GBA1, CCDC112, VPS26A, TTLL7, CACUL1, PHKB, MXI1, GMNN, ARL6IP5,
COL25A1, DENND2C, FICD, SAMTOR, DUSP14, LAPTM4A, TNFAIP8, WDFY2, BTG2, DNASE2, ZNF641, ZNF277, TWF1, BRD3OS, NUAK2, UHMK1, CDIPT, FYN, FNIP2, GHITM, GAB2, SLC31A1, PLK3, KLF4, TPST2,
UNC5B, MOGAT2, NCOA4, OR2T12, CYLD, MED20, PCGF5, TXNDC12, DNAJB11, ZNF79, RPL28, PLEKHG6, LYSMD4, GPR137B, TPRN, BCL2L11, CEP97, MAP3K3, GGCX, PPM1D, CRYBG2, RCAN1, STIMATE, ABHD6, NEDD4L,
VPS18, ATG3, SPATA7, TAF13, SOD2, IRF6, BEX2, TBPL1, TUBB2A, GIT2, SUPT4H1, POLR2G, PRDX5, EXOC8, TGFBR3, ZKSCAN5, CDC37L1, RAB5B, PPP2R1B, FGD6, RNF24, TNFRSF11A, FGFR1OP2, ENY2, SPTY2D1,
PFDN6, NCOA3, CDC42SE2, TSPAN15, PRKAB2, ACSL1, CALM3, KATNA1, FTH1, FYTTD1, STK38L, CYCS, GAN, KLF5, AVPI1, PIP5K1C, WASHC4, KDM5A, ZNFX1, COLEC12, KDM5B, ZCCHC24, RNF19A, PTP4A2, ARRDC4,
GINM1, CPEB4, NR4A3, RAMAC, TMEM131L, TSLIG3A, PARD6G, PIP4K2C, CASP9, GAREM1, ZNF493, TNFRSF10B, WLS, CRNKL1, ZBTB10, ZSWIM6, TPPP, EHD1, DECR1, TNFSF9, MAP2K3, DUSP10, ZDHHC9, ARG2, BAHD1,
RHBDF2, RMDN3, SPSB1, COPA, SLC67A2, CASZ1, SETD3, ARHGEF18, BBS12, PLAG1, MED29, PTCH1, PRKAA2, PBXIP1, CRTAC1, ATG16L1, DUS4L-BCAP29, RBM42, NCK1, LRRC58, TMEM64, TMEM183A, RPS6KA5, KHK, DLL4,
TENT5A, COX14, SLC30A7, POGLUT2, GPAT3, SYVN1, ARL4A, PTGES, NEU3, ORMDL3, RNASET2, TMEM255B, LIFR, SGTB, HMGCR, PSEN1, CCDC186, MSANTD4, LRPAP1, PPP2CB, MGLL, PPP6C, C19orf33, TRAFD1, MTM1,
WIPI2, RPS6KA1, RAB18, KCNS3, PRR13, SLC45A1, ATOSB, OSBPL6, AP5Z1, RAB3A, FHIP1A, RETREG2, UBXN7, BMAL1, CRY1, ACTR6, FAM117A, CHCHD7, DENND4A, KLF2, VPS16, TMCC3, ANKRD46, TAX1BP1, HLA-C,
NKIRAS1, TMEM127, ZNF699, PITHD1, PRKAG2, CACTIN, PEBP1, SHOC2, TOR1AIP2, SLC48A1, CCDC110, NOP9, FAM76B, WDR83, ERVK3-1, PGPEP1, PAG1, CYTH1, PM20D1, SECISBP2L, S100A10, CBX4, NEURL3, SLC38A12, MKRN1,
FRMD6, SEC23A, KLHL28, SERPINB9, ZNF267, GSKIP, ZBTB42, PLA2G15, GPATCH11, DNAJC6, CEMIP2, SESN2, EMC7, CSTB, PLS3, TSPYL4, PDPK1, HNRNPH2, BAIAP2, LCA5, FCHO2, AAGAB, SEC14L2, TSPAN33, MRPL33,
PRSS23, GOLGB1, DCTN5, DYNC1H1, ARHGAP18, PNPLA8, SAR1B, CEP120, FAM241A, BTN2A2, MAP1LC3C, FAM8A1, GADD45B, CAMK2D, NMT2, MTMR6, RAB11FIP5, CHMP1B, RUBCN, ZDHHC2, GOLM1, PRADC1, CADPS2, SENP5, HEY1,
HS6ST1, ESYT1, SUSD6, NECTIN2, TUSC2, METTL14, AP2M1, NBR1, CDKN1C, BRMS1L, NDUFB1, CREBL2, KIN, DNAL1, RBBP5, SLC25A44, TRIM37, LUZP1, PPY, CHEK2, SUOX, RNF138, ARL8B, CCDC82, SIKE1,
POLR2K, NHERF1, FRG1, LIPH, RMC1, PPP2R5B, B3GNT2, AKTIP, ACSL3, FERMT2, CD274, ITGA5, UCP2, PIK3R1, IQCN, UBXN1, GTF2B, SUCO, CYTH3, CENPQ, ZNF280A, MAN2B1, DACT3, REEP3, ARK2N,
CNOT12, ZNF224, EIF1AD, ZEB1, LRRC8B, CNEP1R1, NDRG1, TEX2, KRT222, ZNG1A, TESK2, TDRD7, LYPD3, GNA12, OXSR1, PIKFYVE, ACSL4, NDUFA8, KIAA1958, MACO1, RNFT1, MOB4, LYSMD3, MYL9, HSBP1,
C6orf47, PLCG1, UPP1, BRK1, ACAD8, AKR1B10, ZNF488, FZD4, SUB1, KCTD21, FAM131A, GOLGA7, CGN, SPRTN, ATP6AP1, STX11, NBEAL2, MMP15, TRAM2, MTMR3, ADH5, IPMK, RNF144B, C1GALT1, SEPTIN2,
TMEM123, OSR2, MVD, ALAD, ZMYM5, COXFA4, HYCC1, DDHD1, EIF2S3, TSTD1, TPRG1L, MXD1, EXTL3, TRIM23, PGM2L1, ABCA1, BIRC2, KDM4C, POLG2, CCN3, EYA1, RNF152, TRAPPC14, EIF3H, FBXW2,
FILIP1, PRSS35, PCYT2, IL10RB, KPNA5, DAPK3, RBIS, KLHL25, YIPF5, IER2, FAM135A, KCNMB4, CHKA, TMEM14B, CPTP, ARHGAP27, CYB5R1, VAMP8, HEY2, MED26, DYRK3, HBEGF, TFAP2C, PDZD11, FHIP1B,
SPSB3, ALDH2, VCPIP1, JCAD, HSD17B10, WFS1, MBNL2, PXK, NAP1L1, ATOX1, SLC66A2, RAB6A, SYBU, DDIT4L, VAMP3, HADHA, RIOK3, IKBIP, SMAP2, COASY, KCTD11, OTULIN, DNAJB4, ST3GAL5, NCOA7,
NCEH1, CEP95, STX6, EVI5, GPN3, IER5, YAE1, SRP14, ARL4D, CAMK2G, STK17A, INPP5K, STK4, SF3B5, ZNF211, XKR8, DDX49, TOR1B, MYCBP2, PPHLN1, AGFG2, FITM2, MAP3K8, HCCS, LACTB,
ATXN1, TCAF2, RRM2B, PIR, RNF41, EEF1D, YPEL5, LTN1, ASB7, FAM222B, POMP, ATXN1L, FBXO3, ORC4, ZBTB43, ADAM17, TMBIM6, PIGU, PPM1B, CUX2, YOD1, ARHGAP9, DNAJB6, ZNF345, EEIG2,
SAP30, ZFYVE1, UQCRB, USP15, WASL, JARID2, TANC1, WDR47, SMAD5, TNFAIP1, ERBB3, TUFT1, NR4A2, PIM2, WNT7B, UCHL3, ACTR2, COMMD2, IL6R, RNASEK, SEPHS2, CDC42EP2, RAB30, FBXO33, VDR,
REL, CDK6, ZNF654, FAM53C, MAPK1, TBCCD1, SOD1, AP3M1, PLRG1, ABHD4, ABCB9, TEX19, ATP6V0E1, TMF1, HLA-A, GDAP2, ABHD11, RAB11FIP1, ETFDH, MRPL55, THEMIS2, MSRB1, ARL5B, GMCL1, SFXN3,
ASL, SERTAD3, HPS5, RGS2, ESS2, TMCC2, NSMF, FAM171B, CCNYL1, NXF1, OXR1, BUD23, OSER1, STARD3, DPF3, TASP1, GSTK1, ACADM, FAM177A1, CCDC126, MSX2, KLHL7, ARHGAP42, AP2B1, KDSR,
PELI1, ARMCX3, CDK7, STAM, TPT1, TMEM151A, HLA-E, SNPH, PELI2, CHIC2, MAGEB2, LEPROT, PIGM, FARP2, TSEN34, SH2D3C, HELZ, MBTD1, BCORL1, PIK3C3, TUBB3, RAB3D, POLR1D, DENND3, ELOF1,
USP38, IER3IP1, CASTOR2, FASTKD5, RASAL2, HOXA1, FRMD4B, MYORG, JUN, IFFO2, PPP1R15A, SAMD8, ALG2, MYL6, BCL6, ANKRD33B, CGRRF1, CSGALNACT2, ARPC2, GFOD1, PI4K2A, FCF1, MEF2C, TRAF4, MCCC2,
TAB3, SMOX, PMEPA1, RASL11A, TPMT, DIPK1A, SERTAD2, ZNF417, ATP6V1G1, SEMA7A, RAB8B, MTFR1, ACD, CREB3L4, PEPD, HSPA12B, PPARD, A4GALT, KLHL4, TMX3, CD40, TRIM62, PMAIP1, ERP29, CLTA,
EPHB3, FBXO48, UBTD2, SEC14L1, VPS29, NENF, FRMD8, SEPTIN11, SATB1, WRAP53, CTSA, RHOA, ADIPOR1, RPS27, DSPP, PLPP3, SH3GLB1, ZNF613, KDM4A, NR4A1, RNMT, MKNK1, AP1S3, MITF, RHPN2,
EIF2AK1, UAP1, R3HCC1, ZNF28, GSTT2B, MICA, MAP3K9, CFAP73, GZF1, NKX3-1, NFKBIZ, SOCS1, ZNF530, CTTNBP2NL, SLC41A2, TOX4, GSTP1, PRKAR1A, LNX1, UEVLD, MRS2, CAVIN1, RNF103, RTL8C, MAMSTR,
DCPH1, MXD4, COPS4, AMBRA1, ENTPD7, PEX16, CCNG1, NECAP1, HDDC3, CIRSR, ARID5B, SNN, FBXO32, EPB41L4B, NIPAL3, NKX6-1, ZNF510, ZNF394, PTHLH, NEDD4, ENPP5, CASP7, PCYOX1, TTC23, RAB11FIP4,
EFNB1, SAP130, MVP, CHMP4B, SENP2, TAOK3, LRRC1, PDZD8, SIRAL1, HERC1, SAR1A, VGLL3, GLO1, ABTB2, GKAP1, USP53, ZNF860, ZSCAN16, SGMS1, RNF182, GRHL1, SYNGR2, VKORC1, RBMXL1, TMTC3,
TMEM184C, ARF4, TNKS2, PEDS1, FAM107B, EXTL2, PACSIN2, ABHD17B, CHRM4, RPS27L, SAT2, DMXL1, ATP13A2, NIPAL1, NUDT19, PSG5, VCF1, NECAP2, SYNJ1, GCNT1, GRB2, C1orf116, C9orf72, RAB21, RNF114,
DPH3, MSRB3, DEPDC7, ATP6V1F, IFT20, CXCR4, GCLC, NPPC, PJA2, PCDHGA1, PDXDC1, MED21, PPFIA1, MEGF9, PTPN21, LNX2, UBE2H, ZNF620, MARCHF3, KLHL20, WDR41, TOMM34, KCTD5, ARL6, LAP3,
PPP1R7, SYNJ2BP, NKIRAS2, MKNK2, PLEKHM1, GNG12, PHETA1, EID1, FN3KRP, C1orf52, SDE2, M6PR, PARD6A, YBX3, TCEAL9, UAP1L1, VWA8, NPC1, IRGQ, MFAP3, TTC24, RGS10, ATP5MJ, CDKN2B, ATP6V0B,
BICD2, FNBP1L, NEK3, SMTN, CTDP1, RHOB, TSPAN12, TIPARP, PTPN11, CDC42EP3, ZNF416, HEATR5B, CDKL5, CDKN2D, MYLIP, DUSP12, MTERF2, PURB, SPAST, ARHGEF26, ATF3, LRRC8A, MAP1LC3B, IDI1, MPC2,
HINFP, GMFB, MOSPD2, ZNF555, CAPRIN2, TRAPPC1, GDPGP1, UBE2D1, MICB, RHOU, BAMBI, BAG4, ERO1B, SERAC1, SLC31A2, IFT22, MRPS11, RANBP6, HMOX2, EFNB2, BUD31, MRTFA, ZBTB46, MTMR12, NRBP1,
SLC12A9, OSBP, APAF1, BTBD3, MTPN, PKP2, NATD1, DIS3, IL1RAP, ANKRD42, SNF8, ZNF697, ARIH1, SGK1, OTUD1, C2CD4A, KBTBD3, TENT5B, SLC30A6, SERP1, MID2, SIRT7, CDADC1, LRRC40, EXOC2,
INKA2, COL12A1, TMEM205, DAAM1, RAP2A, ALAS1, TIGAR, GFUS, PTPN14, NRP1, MFSD12, MOXD1, NPAT, SLC17A5, ZNF81, GDE1, YKT6, TAF10, ZNF503, PTTG1IP, MTMR14, GLRX2, PIGH, TUBD1, SLC35A2,
TAF11, C1orf115, NRBF2, SLC7A6, NAT8, RAI1, SERPINB5, SIRPB2, SDC4, EOLA1, QKI, GABARAPL1

Down-regulated or lower (793):
AAAS, ABCB10, ADCK1, ADCK2, ADNP, ADORA2B, AEBP2, AFG2B, AHCTF1, AIDA, AK4, AKAP8, AKIRIN2, ALG10B, ALKBH2, ALKBH3, ANKFY1, ANKMY1, ANKRD40, AP1G1, AP3D1, AP5S1, ARAF, ARCN1, ARF6,
ARHGAP11A, ARHGAP19, ARHGEF11, ARHGEF16, ARID1A, ARL5A, ARL6IP6, ARMC7, ARPP19, ARTN, ATAD2, ATE1, ATL2, ATN1, ATP2A2, ATP6V0A2, ATPSCKMT, ATRAID, ATRIP, ATXN7L2, AUH, AURKA, AXL, AZIN2, B3GALNT1,
B4GALT1, B4GALT5, BAG2, BCL2L1, BCL2L12, BEND3, BICD1, BICRAL, BLOC1S2, BNIP1, BORA, BPTF, BRCA1, BRD1, BRD4, BRIX1, BRPF3, BTBD2, BUB1B, BUD13, BYSL, C11orf68, C12orf57, C14orf119, C17orf75,
C1orf216, C9orf40, CACHD1, CAND1, CAPN1, CAPRIN1, CBX1, CCDC102A, CCDC12, CCDC124, CCDC149, CCDC171, CCDC43, CCDC59, CCDC9, CCNA2, CCNB1, CCNL2, CCNP, CCNT1, CCP110, CDC23, CDC40, CDC42, CDC7,
CDCA3, CDCA4, CDCA5, CDT1, CDYL, CEBPG, CENPH, CENPL, CENPM, CENPN, CENPO, CEP78, CERK, CFAP418, CHAF1A, CHAF1B, CHCHD4, CHEK1, CHMP6, CHRAC1, CHST14, CHST15, CHTOP, CHURC1-FNTB, CIAPIN1,
CISD3, CLCF1, CLCN7, CMTM7, CNOT3, CNOT7, CNOT9, COA6, COA7, COIL, COL9A3, COQ7, COQ9, COX10, CPSF2, CREBBP, CRK, CRKL, CRLF3, CSNK1A1, CSNK1G2, CSNK2A2, CTCF, CTDSP1, CTDSPL,
CTXN1, CUL7, CWC22, CYB5D2, CYP24A1, CYP51A1, CYREN, DAND5, DBN1, DCAF1, DCBLD2, DCLRE1A, DCP1A, DDI2, DDX24, DDX39B, DDX47, DDX56, DDX6, DEAF1, DEDD, DERL1, DESI2, DHX30, DIAPH3,
DMAC2, DNAAF2, DNAAF5, DNAJA3, DNAJB12, DOT1L, DPY19L1, DSC3, DSN1, DTWD2, DUT, DYNC1LI1, E2F1, E2F3, E2F6, E2F8, EEF1A2, EEF2K, EEF2KMT, EHF, EHMT1, EIF3A, EIF4B, EIF4E, EIF5,
ELF4, ELP4, ELP6, ENTR1, ENTREP3, EPC1, EPCAM, EREG, ERMARD, ERVMER34-1, ETNK1, ETV4, EVA1C, EVPL, EXOSC2, EZR, FAAP24, FAF2, FAM120A, FAM169A, FAM174C, FAM3C, FASTKD4, FBLN1, FBRSL1,
FBXO4, FBXO9, FBXW8, FIZ1, FKRP, G6PC3, GABPB1, GATC, GDNF, GEMIN2, GEMIN4, GEMIN6, GFPT1, GGA2, GGPS1, GINS3, GJD3, GNL3, GOT2, GPBP1, GPR107, GRHL2, GRPEL2, GTF2H3, GTF2H5,
GTF2I, GTF3C2, GTPBP3, GUCD1, H2AZ1, HAGHL, HASPIN, HCFC1, HHEX, HIPK1, HMGA1, HMGA2, HMGXB4, HNRNPAB, HNRNPF, HOXA11, HOXA7, HOXB13, HOXB3, HOXB7, HOXC11, HSPA4, HYLS1, IARS2, IFIT3,
IL15RA, IL17RA, INO80D, INPP5E, INTS14, INTS3, INTS6, INTS7, IQANK1, IRS1, IRX4, ITPRID2, JADE2, KANSL1, KANSL3, KAT6B, KAT7, KBTBD11, KBTBD2, KCMF1, KCTD14, KDELR1, KDF1, KDM3B, KDM5C,
KEAP1, KIF18B, KIFC1, KLHDC2, KLHL2, KLHL27, KPNA3, KRT32, KSR2, LDAH, LEMD3, LETM2, LIN9, LMNB1, LRIG1, LSM12, LYPLA2, LZIC, MAD2L1, MAGOHB, MAL2, MALT1, MANEAL, MAP1S, MAP2K5,
MAP2K7, MAPK12, MAPK6, MAPRE1, MBD4, MBOAT7, MCIDAS, MCM6, MCM7, MCM8, MCMBP, MCPH1, MDFI, MED12, MED28, MELK, MEPCE, MESD, MESP1, METTL16, METTL9, MGME1, MICALL1, MIER3, MKX,
MLH3, MLLT1, MLXIP, MMACHC, MMS22L, MORF4L1, MORF4L2, MPDU1, MPHOSPH10, MPV17, MRGPRF, MRM1, MRPL42, MRPL49, MRPL58, MRPS33, MRPS34, MSL1, MSL2, MTF2, MTIF2, MTMR1, MTX1, MUSK, MVB12A,
MYBL2, MYD88, MYDGF, MZT1, NACC1, NADK2, NAGLU, NAPRT, NAT10, NCAPH, NCKIPSD, NCOA6, NCOR1, NDUFAF4, NDUFS5, NELFA, NEMP2, NFAT5, NFIX, NFKB1, NFKBIL1, NFXL1, NFYC, NHEJ1, NHLRC2,
NIPSNAP2, NME6, NMU, NOB1, NOL11, NOL9, NOM1, NOP16, NOTUM, NR1D1, NR2C2AP, NR2F1, NSD1, NSD2, NSRP1, NSUN4, NTSR1, NUCKS1, NUDC, NUDCD3, NUMA1, NUP35, NUP50, NUP62, OBI1,
OGDHL, OPA3, OR51B5, OTUD4, OVCA2, PAIP1, PALB2, PARN, PATZ1, PAX8, PCBP1, PCBP2, PCCB, PCF11, PCGF1, PCIF1, PDCD7, PDE4B, PDE7A, PEX12, PEX14, PGAM4, PGAM5, PGGT1B, PHC2,
PHF13, PHF23, PHLDA1, PIKFYVE, PITPNB, PITX1, PLAGL2, PLAU, PLK4, POGK, POGLUT1, POLA2, POLD3, POLDIP3, POLE4, POLR1H, POLR2A, POLR2H, POLR3D, POLR3E, POLR3H, POMK, POMT2, POMZP3, PPA2,
PPAN-P2RY11, PPCS, PPIF, PPIL1, PPP1R8, PPP2R5E, PPP3R1, PPP4R2, PPP4R3A, PPRC1, PRAME, PRCC, PRDM10, PRIM1, PRIMA1, PRKAA1, PRKACB, PROSER1, PRPF38B, PRPF4, PRPS1L1, PRR12, PRRC2A, PRRC2B, PSMD3,
PSMG3, PTBP1, PTGES3, PTGFRN, PTGR3, PTPN2, PTPN23, PTPN9, PTPRG, PUM2, PUS1, PYCR2, QRICH1, QSER1, RAB1A, RAB23, RAB5C, RAB8A, RABGGTB, RABL6, RAD17, RAD21, RAD23A, RAD23B, RAD50,
RAD54L, RAET1E, RAVER1, RBBP8, RBM22, RBM23, RBM26, RBM33, RBM39, RBPJ, RBPMS2, RFT1, RHNO1, RIN3, RMI2, RNASE12, RNASE7, RNASEH1, RNF135, RNF138, RNF169, RNF187, RNF214, RNF217, RNF220,
RNF38, RNF4, RNF43, RNPEPL1, RPE, RPL17-C18orf32, RPL26L1, RPRD2, RPRML, RPS10-NUDT3, RPS24, RRP7A, RTF1, RUVBL1, RXYLT1, SACK1B, SACK1F, SACK1H, SART3, SBF1, SBNO2, SCAF1, SCAF11, SCML2, SECISBP2,
SEH1L, SELENOO, SEMA4D, SENP1, SENP3, SEPSECS, SERBP1, SERPINB8, SET, SETD1B, SETD5, SF1, SF3A2, SFXN1, SFXN2, SHC1, SIAH1, SINHCAF, SKA2, SKA3, SLC10A4, SLC16A9, SLC22A31, SLC24A1, SLC25A15,
SLC35A4, SLC35B3, SLC41A3, SLC71A1, SLC7A1, SLC7A11, SLC9A3, SLF2, SMAD1, SMAD4, SMC1A, SMG9, SMIM13, SMIM3, SMIM44, SMYD5, SNRPA1, SNUPN, SNX13, SNX6, SNX9, SOCS6, SP3, SPATA20, SPOP,
SPRED2, SRCAP, SREK1, SRP68, SRRM1, SRSF4, STING1, STN1, STRIP1, STRN3, SUMO2, SUV39H1, SVBP, SYN1, SYNGAP1, SYNRG, TAF4, TAF4B, TAF8, TAOK1, TASOR, TBC1D22B, TBC1D2B, TBC1D30, TCF7L1,
TDG, TEN1, TERF2, TEX264, TFAP4, TGDS, THAP10, THG1L, THUMPD2, TIAL1, TIMM10, TIMM21, TIMM9, TKFC, TLCD3A, TLE5, TLK1, TM2D3, TMA16, TMCO4, TMCO6, TMED1, TMED10, TMEM11, TMEM164,
TMEM223, TMEM245, TMEM33, TMEM9, TMEM9B, TMPO, TMT1B, TNFRSF10A, TNPO1, TOE1, TOMM20, TOR3A, TP53BP1, TPX2, TRAPPC13, TRIB3, TRIM33, TRIM47, TRIM65, TRIP11, TRMT11, TRMT112, TRPM2, TSLIG3B, TSPAN14,
TUBA1B, TUBA1C, TUBB, TUBGCP3, TXNRD2, TYW3, UBAC1, UBE2C, UBE2D4, UBE2Q1, UBE2R2, UBE2V2, UBE3A, UBE3C, UBIAD1, UBLCP1, UMPS, UNC119B, UNC13D, UNC50, UNG, UQCC1, UQCRH, USP1, USP22,
USP32, USP39, UTP25, UVSSA, VAC14, VAPA, VDAC1, WAC, WARS1, WASF2, WDR33, WDR36, WDR43, WDR76, WDR82, WNT10B, XBP1, XIAP, XPO4, XRCC3, YARS2, YDJC, YEATS4, YLPM1, YME1L1,
YRDC, YWHAH, ZBED1, ZBED5, ZBTB1, ZBTB12, ZBTB14, ZBTB2, ZBTB24, ZBTB7A, ZC3H12C, ZC3H4, ZC3HC1, ZCCHC8, ZDHHC5, ZFHX4, ZFR, ZFX, ZIC5, ZMYND8, ZNF114, ZNF148, ZNF207, ZNF213, ZNF236,
ZNF280D, ZNF282, ZNF384, ZNF395, ZNF407, ZNF414, ZNF532, ZNF579, ZNF584, ZNF639, ZNF689, ZNF74, ZNF777, ZNF787, ZNF827, ZXDA, ZXDB, ZZZ3

Gene list: GSE57871 11 V 10 VORINOSTAT HUMAN
Study: GSE57871
